Organism: Homo sapiens
Source: Harmonizome dataset Tahoe Therapeutics Tahoe 100M Perturbation Atlas
Set type: drug perturbation
Association: gene-drug perturbation associations by differential expression of gene following drug perturbation
Measurement: gene expression by RNA-seq

Increased expression (100):
- LMO7 (LIM domain 7)
- HSP90AA1 (heat shock protein 90 alpha family class A member 1)
- MYO1E (myosin IE)
- DSPP (dentin sialophosphoprotein)
- ZSWIM6 (zinc finger SWIM-type containing 6)
- EEF1A1 (eukaryotic translation elongation factor 1 alpha 1)
- ITGA2 (integrin subunit alpha 2)
- CD55 (CD55 molecule (Cromer blood group))
- EEF2 (eukaryotic translation elongation factor 2)
- HSPA8 (heat shock protein family A (Hsp70) member 8)
- EGFR (epidermal growth factor receptor)
- RPL3 (ribosomal protein L3)
- HSP90AB1 (heat shock protein 90 alpha family class B member 1)
- LOC105378220
- INTS6 (integrator complex subunit 6)
- RPS18 (ribosomal protein S18)
- TNFAIP8 (TNF alpha induced protein 8)
- RACK1 (receptor for activated C kinase 1)
- ITPRID2 (ITPR interacting domain containing 2)
- HIVEP2 (HIVEP zinc finger 2)
- KLF5 (KLF transcription factor 5)
- TNFRSF21 (TNF receptor superfamily member 21)
- RIMKLB (ribosomal modification protein rimK like family member B)
- WWOX (WW domain containing oxidoreductase)
- PLEKHG1 (pleckstrin homology and RhoGEF domain containing G1)
- IMMP2L (inner mitochondrial membrane peptidase subunit 2)
- PPP1R15A (protein phosphatase 1 regulatory subunit 15A)
- EIF4G1 (eukaryotic translation initiation factor 4 gamma 1)
- ASPH (aspartate beta-hydroxylase)
- CRIM1 (cysteine rich transmembrane BMP regulator 1)
- ERRFI1 (ERBB receptor feedback inhibitor 1)
- CCSER1 (coiled-coil serine rich protein 1)
- ABTB2 (ankyrin repeat and BTB domain containing 2)
- SEMA3C (semaphorin 3C)
- RPS2 (ribosomal protein S2)
- CATSPERB (catsper channel auxiliary subunit beta)
- UTRN (utrophin)
- EXT1 (exostosin glycosyltransferase 1)
- RPS12 (ribosomal protein S12)
- SLTM (SAFB like transcription modulator)
- ATP2B1 (ATPase plasma membrane Ca2+ transporting 1)
- NABP1 (nucleic acid binding protein 1)
- VTI1A (vesicle transport through interaction with t-SNAREs 1A)
- PGM3 (phosphoglucomutase 3)
- ARRDC3 (arrestin domain containing 3)
- AKAP13 (A-kinase anchoring protein 13)
- PCBP2 (poly(rC) binding protein 2)
- NPM1 (nucleophosmin 1)
- LRRC23 (leucine rich repeat containing 23)
- CADPS2 (calcium dependent secretion activator 2)
- LDHA (lactate dehydrogenase A)
- MACROD2 (mono-ADP ribosylhydrolase 2)
- MPRIP (myosin phosphatase Rho interacting protein)
- PMM2 (phosphomannomutase 2)
- SLC12A2 (solute carrier family 12 member 2)
- EEF1G (eukaryotic translation elongation factor 1 gamma)
- SLC2A13 (solute carrier family 2 member 13)
- TMED3 (transmembrane p24 trafficking protein 3)
- CCNYL1 (cyclin Y like 1)
- BBS9 (Bardet-Biedl syndrome 9)
- NAB1 (NGFI-A binding protein 1)
- CTBP2 (C-terminal binding protein 2)
- GOLGB1 (golgin B1)
- DNAJA1 (DnaJ heat shock protein family (Hsp40) member A1)
- GBE1 (1,4-alpha-glucan branching enzyme 1)
- SAMD5 (sterile alpha motif domain containing 5)
- SPON1 (spondin 1)
- FAT1 (FAT atypical cadherin 1)
- EIF4G2 (eukaryotic translation initiation factor 4 gamma 2)
- MYO5B (myosin VB)
- PLEC (plectin)
- GULP1 (GULP PTB domain containing engulfment adaptor 1)
- RPS3A (ribosomal protein S3A)
- HSPH1 (heat shock protein family H (Hsp110) member 1)
- PTPRB (protein tyrosine phosphatase receptor type B)
- RPS17 (ribosomal protein S17)
- HERC4 (HECT and RLD domain containing E3 ubiquitin protein ligase 4)
- CXCL8 (C-X-C motif chemokine ligand 8)
- RPS7 (ribosomal protein S7)
- CTNNA1 (catenin alpha 1)
- SLC6A20 (solute carrier family 6 member 20)
- SPTAN1 (spectrin alpha, non-erythrocytic 1)
- OSBPL10 (oxysterol binding protein like 10)
- BRD2 (bromodomain containing 2)
- CCDC91 (coiled-coil domain containing 91)
- ARIH1 (ariadne RBR E3 ubiquitin protein ligase 1)
- CALM1 (calmodulin 1)
- APLP2 (amyloid beta precursor like protein 2)
- PITPNC1 (phosphatidylinositol transfer protein cytoplasmic 1)
- RUNX1 (RUNX family transcription factor 1)
- PLK2 (polo like kinase 2)
- EFNB2 (ephrin B2)
- TMBIM6 (transmembrane BAX inhibitor motif containing 6)
- EIF5 (eukaryotic translation initiation factor 5)
- PDLIM5 (PDZ and LIM domain 5)
- SETX (senataxin)
- AHNAK2 (AHNAK nucleoprotein 2)
- RAPGEF2 (Rap guanine nucleotide exchange factor 2)
- RAPH1 (Ras association (RalGDS/AF-6) and pleckstrin homology domains 1)
- FOSB (FosB proto-oncogene, AP-1 transcription factor subunit)

Decreased expression (100):
- EPS8 (EGFR pathway substrate 8, signaling adaptor)
- GAPDH (glyceraldehyde-3-phosphate dehydrogenase)
- MDM2 (MDM2 proto-oncogene)
- TMSB10 (thymosin beta 10)
- GPRC5A (G protein-coupled receptor class C group 5 member A)
- PTMA (prothymosin alpha)
- CALB1 (calbindin 1)
- RPLP1 (ribosomal protein lateral stalk subunit P1)
- THSD4 (thrombospondin type 1 domain containing 4)
- SLCO1B3 (solute carrier organic anion transporter family member 1B3)
- RPLP0 (ribosomal protein lateral stalk subunit P0)
- PLAC8 (placenta associated 8)
- TPT1 (tumor protein, translationally-controlled 1)
- PTPRK (protein tyrosine phosphatase receptor type K)
- FLNB (filamin B)
- PABPC1 (poly(A) binding protein cytoplasmic 1)
- SHROOM3 (shroom family member 3)
- SLC7A11 (solute carrier family 7 member 11)
- MSI2 (musashi RNA binding protein 2)
- TRIM2 (tripartite motif containing 2)
- RPS6 (ribosomal protein S6)
- GARS1 (glycyl-tRNA synthetase 1)
- P3H2 (prolyl 3-hydroxylase 2)
- TXNRD1 (thioredoxin reductase 1)
- ACTG1 (actin gamma 1)
- MKI67 (marker of proliferation Ki-67)
- GDF15 (growth differentiation factor 15)
- ITGA6 (integrin subunit alpha 6)
- ACTN4 (actinin alpha 4)
- GMDS (GDP-mannose 4,6-dehydratase)
- RIGI (RNA sensor RIG-I)
- ATP10B (ATPase phospholipid transporting 10B (putative))
- PCDHB16 (protocadherin beta 16)
- PKM (pyruvate kinase M1/2)
- TBL1XR1 (TBL1X/Y related 1)
- VCL (vinculin)
- RPL13A (ribosomal protein L13a)
- RAP1B (RAP1B, member of RAS oncogene family)
- RHPN2 (rhophilin Rho GTPase binding protein 2)
- PKP2 (plakophilin 2)
- MYOF (myoferlin)
- MUC13 (mucin 13, cell surface associated)
- RPS6KA5 (ribosomal protein S6 kinase A5)
- PTPRR (protein tyrosine phosphatase receptor type R)
- RPL27A (ribosomal protein L27a)
- RPL35A (ribosomal protein L35a)
- TAF1D (TATA-box binding protein associated factor, RNA polymerase I subunit D)
- EZR (ezrin)
- RPS29 (ribosomal protein S29)
- FOXP1 (forkhead box P1)
- KLF3 (KLF transcription factor 3)
- PPP2R2A (protein phosphatase 2 regulatory subunit Balpha)
- EIF1 (eukaryotic translation initiation factor 1)
- ANKRD11 (ankyrin repeat domain 11)
- PRSS3 (serine protease 3)
- FOXO1 (forkhead box O1)
- SMC4 (structural maintenance of chromosomes 4)
- HSPA5 (heat shock protein family A (Hsp70) member 5)
- RPL19 (ribosomal protein L19)
- ELF3 (E74 like ETS transcription factor 3)
- RPS21 (ribosomal protein S21)
- TAX1BP1 (Tax1 binding protein 1)
- TCF12 (transcription factor 12)
- ALCAM (activated leukocyte cell adhesion molecule)
- YBX3 (Y-box binding protein 3)
- ABHD17C (abhydrolase domain containing 17C, depalmitoylase)
- SPATS2L (spermatogenesis associated serine rich 2 like)
- DSCAM (DS cell adhesion molecule)
- RPS19 (ribosomal protein S19)
- KCNK1 (potassium two pore domain channel subfamily K member 1)
- NT5C2 (5'-nucleotidase, cytosolic II)
- CSTPP1 (centriolar satellite-associated tubulin polyglutamylase complex regulator 1)
- DEK (DEK proto-oncogene)
- CDC42SE2 (CDC42 small effector 2)
- SETD5 (SET domain containing 5)
- RBM39 (RNA binding motif protein 39)
- GOLGA4 (golgin A4)
- RTN4 (reticulon 4)
- CENPF (centromere protein F)
- GCC2 (GRIP and coiled-coil domain containing 2)
- CXADR (CXADR cell adhesion molecule)
- RBM25 (RNA binding motif protein 25)
- LGR5 (leucine rich repeat containing G protein-coupled receptor 5)
- YWHAZ (tyrosine 3-monooxygenase/tryptophan 5-monooxygenase activation protein zeta)
- FGD4 (FYVE, RhoGEF and PH domain containing 4)
- SERPINB5 (serpin family B member 5)
- RPS24 (ribosomal protein S24)
- RPS16 (ribosomal protein S16)
- ASNS (asparagine synthetase (glutamine-hydrolyzing))
- MYO1D (myosin ID)
- MED13L (mediator complex subunit 13L)
- BAIAP2L1 (BAR/IMD domain containing adaptor protein 2 like 1)
- ETNK1 (ethanolamine kinase 1)
- MON2 (MON2 regulator of endosome-to-Golgi trafficking)
- PPARG (peroxisome proliferator activated receptor gamma)
- GFPT1 (glutamine--fructose-6-phosphate transaminase 1)
- PNISR (PNN interacting serine and arginine rich protein)
- SLC25A3 (solute carrier family 25 member 3)
- MARCHF6 (membrane associated ring-CH-type finger 6)
- RPLP2 (ribosomal protein lateral stalk subunit P2)

Gene set: RMC-6236_LoVo
RMC-6236 perturbation in LoVo cell line (Tahoe Therapeutics)
